Gene set: CPC006 HT29 24H-ku-0063794-10.0
Species: Homo sapiens
Database: Enrichr library LINCS L1000 Chem Pert
Set type: genes differentially expressed after treatment with a drug or compound
Resource: https://clue.io/

Up-regulated or higher (117):
- ABI2 (abl interactor 2)
- ABR (ABR activator of RhoGEF and GTPase)
- ACTG1 (actin gamma 1)
- ADM (adrenomedullin)
- ADNP (activity dependent neuroprotector homeobox)
- AFF1 (ALF transcription elongation factor 1)
- AGER (advanced glycosylation end-product specific receptor)
- ALDOA (aldolase, fructose-bisphosphate A)
- ALG12 (ALG12 alpha-1,6-mannosyltransferase)
- AMHR2 (anti-Mullerian hormone receptor type 2)
- ANGPT2 (angiopoietin 2)
- ANKMY1 (ankyrin repeat and MYND domain containing 1)
- APOBR (apolipoprotein B receptor)
- APOC4 (apolipoprotein C4)
- APOD (apolipoprotein D)
- APOE (apolipoprotein E)
- APOF (apolipoprotein F)
- ARHGEF6 (Rac/Cdc42 guanine nucleotide exchange factor 6)
- ASGR2 (asialoglycoprotein receptor 2)
- ATF2 (activating transcription factor 2)
- ATRX (ATRX chromatin remodeler)
- BET1 (Bet1 golgi vesicular membrane trafficking protein)
- BICD1 (BICD cargo adaptor 1)
- BRCA2 (BRCA2 DNA repair associated)
- BTN3A2 (butyrophilin subfamily 3 member A2)
- CA4 (carbonic anhydrase 4)
- CACNA1G (calcium voltage-gated channel subunit alpha1 G)
- CACNB2 (calcium voltage-gated channel auxiliary subunit beta 2)
- CALD1 (caldesmon 1)
- CALM1 (calmodulin 1)
- CAPN10 (calpain 10)
- CAPN9 (calpain 9)
- CASP6 (caspase 6)
- CAV2 (caveolin 2)
- CAV3 (caveolin 3)
- CCHCR1 (coiled-coil alpha-helical rod protein 1)
- CD3E (CD3 epsilon subunit of T-cell receptor complex)
- CEBPD (CCAAT enhancer binding protein delta)
- CEP43 (centrosomal protein 43)
- CHMP2A (charged multivesicular body protein 2A)
- CHRNG (cholinergic receptor nicotinic gamma subunit)
- CLEC1B (C-type lectin domain family 1 member B)
- COMMD4 (COMM domain containing 4)
- COPS2 (COP9 signalosome subunit 2)
- COQ8A (coenzyme Q8A)
- CRAT (carnitine O-acetyltransferase)
- CRELD2 (CRELD disulfide isomerase 2)
- CRIM1 (cysteine rich transmembrane BMP regulator 1)
- CRYZ (crystallin zeta)
- CTSB (cathepsin B)
- CYP3A4 (cytochrome P450 family 3 subfamily A member 4)
- DLGAP4 (DLG associated protein 4)
- DMAC2 (distal membrane arm assembly component 2)
- DOCK6 (dedicator of cytokinesis 6)
- DPYD (dihydropyrimidine dehydrogenase)
- DTX2 (deltex E3 ubiquitin ligase 2)
- DUSP22 (dual specificity phosphatase 22)
- DUSP7 (dual specificity phosphatase 7)
- EBP (EBP cholestenol delta-isomerase)
- EPRS1 (glutamyl-prolyl-tRNA synthetase 1)
- ERO1B (endoplasmic reticulum oxidoreductase 1 beta)
- EXD3 (exonuclease 3'-5' domain containing 3)
- FBXO11 (F-box protein 11)
- FDFT1 (farnesyl-diphosphate farnesyltransferase 1)
- FERMT2 (FERM domain containing kindlin 2)
- FUBP1 (far upstream element binding protein 1)
- FZD9 (frizzled class receptor 9)
- GATA1 (GATA binding protein 1)
- GNAI2 (G protein subunit alpha i2)
- GRM1 (glutamate metabotropic receptor 1)
- GZMH (granzyme H)
- H2BC8 (H2B clustered histone 8)
- H3C3 (H3 clustered histone 3)
- HDAC6 (histone deacetylase 6)
- HERC5 (HECT and RLD domain containing E3 ubiquitin protein ligase 5)
- HNF4A (hepatocyte nuclear factor 4 alpha)
- HOOK2 (hook microtubule tethering protein 2)
- HSD17B11 (hydroxysteroid 17-beta dehydrogenase 11)
- HUS1 (HUS1 checkpoint clamp component)
- ID2 (inhibitor of DNA binding 2)
- IFNW1 (interferon omega 1)
- ITGB2 (integrin subunit beta 2)
- ITPR1 (inositol 1,4,5-trisphosphate receptor type 1)
- KDR (kinase insert domain receptor)
- KLHL11 (kelch like family member 11)
- KRT10 (keratin 10)
- MAPRE3 (microtubule associated protein RP/EB family member 3)
- MISP (mitotic spindle positioning)
- MPC2 (mitochondrial pyruvate carrier 2)
- NPAS2 (neuronal PAS domain protein 2)
- NRIP3 (nuclear receptor interacting protein 3)
- NUDT21 (nudix hydrolase 21)
- OR10J1 (olfactory receptor family 10 subfamily J member 1)
- OXSM (3-oxoacyl-ACP synthase, mitochondrial)
- PCLAF (PCNA clamp associated factor)
- PCNX1 (pecanex 1)
- POU4F2 (POU class 4 homeobox 2)
- PRAMEF11 (PRAME family member 11)
- PRNP (prion protein (Kanno blood group))
- PROM1 (prominin 1)
- PROS1 (protein S)
- PTPN13 (protein tyrosine phosphatase non-receptor type 13)
- RABEPK (Rab9 effector protein with kelch motifs)
- RAC2 (Rac family small GTPase 2)
- RAP1GAP (RAP1 GTPase activating protein)
- RASGRP2 (RAS guanyl releasing protein 2)
- RERE (arginine-glutamic acid dipeptide repeats)
- SNU13 (small nuclear ribonucleoprotein 13)
- TAF6 (TATA-box binding protein associated factor 6)
- TBC1D1 (TBC1 domain family member 1)
- TCF12 (transcription factor 12)
- TCTA (T cell leukemia translocation altered)
- TDRD3 (tudor domain containing 3)
- TM9SF1 (transmembrane 9 superfamily member 1)
- TRPM3 (transient receptor potential cation channel subfamily M member 3)
- TSKU (tsukushi, small leucine rich proteoglycan)
- ZWINT (ZW10 interacting kinetochore protein)

Down-regulated or lower (100):
GNPDA1, COPZ2, C6orf47, AURKA, NENF, EED, DSG2, NOTCH1, BIN1, GMNN, DYNLL1, PTPRC, TFDP1, BLM, RPN1, COL5A1, VPS26C, HFE, CYLD, B3GAT3, ELMO1, DSG3, MAPK13, KLHL21, CD86,
EXT2, MYL9, GRID2, CA12, ADH5, GGA2, ANKRD36BP2, OXCT1, DTNB, ACOT13, CD47, AAK1, PLXNA1, DZIP3, TIMM17B, CREBBP, CACYBP, ANXA11, DTNA, CCNF, EXOSC5, GGTLC2, ANXA5, C6orf62, ANKLE2,
PDIA6, ARIH2, NTRK2, DYRK1B, ITGB5, ARFIP1, CDK2, FKBP15, ZC2HC1C, CTNND1, SNCA, CDKL5, DRAM1, ACKR4, STMN1, ELF5, CR2, PKLR, ADRA1A, FRAT2, GFI1B, CREBZF, ESRRA, GNAS, PNKP,
HROB, FERMT2, GPX7, CYP2W1, CHI3L1, NGRN, ARHGAP28, ASS1, DEPDC5, DAXX, ADRB1, BATF, ASB1, CNIH1, SMAD3, STAT5B, CPNE1, CCND3, RRP8, ATP5MJ, HAVCR1, ARHGAP29, GMIP, FAM215A, IFNA2
